# GSE216273,GSE216292 14 V 6 PALBOCICLIB HUMAN

Organism: Homo sapiens
Source: Enrichr library RummaGEO DrugPerturbations 2025
Set type: genes differentially expressed after treatment with a drug or compound
Resource: https://rummageo.com/

Up-regulated or higher (1082):
AACS AARSD1 ABCA3 ABCA7 ABCB9 ABCC1 ABCC10 ABCC5 ABCG1 ABCG4 ACAP2 ACAP3 ACO2 ACSL4 ACSM4 ACTR10 ACVR1B ADAP1 ADARB1 ADCY6 ADCY9 ADGRB1 ADGRD1 ADGRE5 ADGRL1
ADPRH AGAP4 AGPAT4 AGTR1 AHCYL1 AJM1 AKAIN1 AKAP12 AKAP8L ALDH1L2 ALG2 AMFR AMPD2 ANKRD46 ANO4 ANO6 AP2B1 AP2M1 AP3B2 AP3D1 AP5S1 APLP1 APMAP APOBEC3B APOL2
APP AQP2 AQP6 ARC ARFGAP3 ARFGEF2 ARHGAP18 ARHGEF10 ARHGEF28 ARHGEF9 ARIH1 ARL4C ARL6IP5 ARMCX1 ARMCX3 ARRB1 ARSG ARVCF ASB7 ASF1A ASIC2 ASIC4 ASPHD1 ASPNAT ASS1
ATCAY ATF4 ATF7IP ATF7IP2 ATG4B ATG9A ATOSA ATP10D ATP11A ATP13A1 ATP1A4 ATP1B3 ATP2C1 ATP5PB ATP6AP1 ATP6AP2 ATP6V0A1 ATP6V0C ATP6V0D1 ATP6V0E1 ATP6V1A ATP6V1E1 ATP6V1G1 ATP6V1H ATP8B2
B2M B3GALNT1 B3GAT1 B3GNT2 B4GALT5 BAHCC1 BAHD1 BASP1 BAZ2A BCAR3 BCHE BCL2L13 BEX2 BGN BICD2 BRF2 BRSK2 BSCL2 BTBD1 BTBD17 BTG1 C12orf42 C16orf86 C19orf12 C1orf232
C21orf91 C22orf39 C2CD2L C5orf47 CA5B CAB39L CACNA1B CACNA1H CACNA2D3 CACNB1 CACNG2 CADM2 CADM3 CADPS CALHM2 CALHM5 CAMK1D CANX CARMIL2 CASKIN1 CBR4 CBX6 CBY1 CCDC134 CCDC169
CCDC188 CCDC190 CCDC3 CCDC32 CCDC33 CCNB1IP1 CCND1 CCNDBP1 CCNH CCT3 CD164 CD276 CD44 CD47 CD55 CDC42EP3 CDH12 CDIPT CDKAL1 CDKN2A CDKN2B CDS2 CELF3 CELF4 CENPP
CEPT1 CERS1 CERT1 CES3 CFAP73 CHIC1 CHORDC1 CHPF CHRFAM7A CHRM1 CHST11 CIAPIN1 CIPC CISD1 CITED2 CLCN5 CLCN7 CLCNKA CLEC14A CLIP4 CLK4 CLN3 CLN8 CLPB CLSTN3
CMPK2 CMTR1 CNKSR2 CNPY2 CNRIP1 CNST CNTN1 COL21A1 COL6A5 COMT COMTD1 COPA COPB2 COPG1 CORO2B COTL1 CPEB3 CPEB4 CPLX1 CPLX2 CPNE1 CPNE7 CRIP2 CRMP1 CRYBB2
CRYBG3 CRYGD CSDE1 CSNK1E CSRNP1 CTNNA2 CTSB CX3CL1 CXXC4 CYB5D2 CYGB CYLC1 CYLD CYP27A1 CYP2S1 CYSLTR2 DAPK3 DCAF4 DCBLD1 DCTN2 DCTN4 DCUN1D2 DCUN1D3 DDC DDIT3
DDO DDR2 DDX1 DDX17 DDX24 DDX25 DEDD2 DENND3 DEPTOR DESI2 DEXI DGKD DGKI DGKK DHX29 DISP2 DLC1 DLGAP3 DLGAP4 DMXL2 DNAAF9 DNAJA2 DNAJB9 DNAJC25 DNAJC5
DNM2 DOK3 DOP1A DPF3 DPP6 DPP8 DPY19L2 DPYS DSCAML1 DSTN DUSP10 DUSP28 DUSP3 DUSP8 DVL3 DYNC1I1 DYRK1B EBF1 EDC4 EDIL3 EEF1A2 EEF1AKMT4 EFNB1 EGFL7 EHD2
EIF4E3 ELAVL3 ELOVL4 EMC2 EME2 EML6 ENPP4 EOLA2 EPB41L3 EPHA5 EPHA6 ERVV-2 ESS2 EVI5L EYA4 FAIM2 FAM13A FAM13C FAM199X FAM43B FAM8A1 FASN FBLL1 FBXL15 FBXL16
FBXO41 FBXO43 FBXW5 FES FFAR3 FGF13 FGFR1 FHAD1 FITM2 FJX1 FKBP10 FKBP15 FMO4 FNDC5 FOCAD FOXF1 FRY FTCDNL1 FYCO1 FYN GABARAPL1 GABRA1 GABRA4 GABRB1 GABRB3
GAL3ST3 GALNT14 GALR1 GARNL3 GATA2 GBGT1 GDAP1L1 GDF11 GDI1 GDPD1 GFM2 GGNBP2 GIGYF2 GLCE GLIS2 GLRX GLYR1 GNAO1 GNG2 GOLGA7 GOLGA8B GPHN GPM6B GPR155 GPR158
GPR173 GPRIN1 GPSM1 GRAMD1A GRAMD4 GRIA4 GRID1 GRIK3 GRIK5 GRINA GRIPAP1 GRXCR1 GSK3B GTF3C1 GTPBP1 GUCY1A1 GYG1 GZF1 H2AJ H2BC12 H3C7 HACD3 HAGH HCFC2 HCN1
HCN2 HDAC4 HERPUD1 HIGD1C HINFP HLA-A HM13 HOMER2 HOXC6 HOXC8 HS3ST5 HS6ST3 HSD17B12 HSPA13 HTR2C HYCC2 ICAM2 IDH3G IDS IFI16 IGDCC4 IGLON5 IGSF9B IL17B IL17RA
IL34 IL5RA INA INPP1 INTS11 IPCEF1 IPO13 IRAK1 IRF6 IRX6 ISCA1 ITFG1 ITGA11 ITGA8 ITGA9 ITIH2 ITIH3 ITM2B ITPK1 ITPR1 IVD JAKMIP3 JAM2 JAM3 JARID2
JAZF1 JMY JOSD1 JPH4 JUN JUP KAT14 KCNA2 KCNAB1 KCNH4 KCNH5 KCNMA1 KCNT1 KDM4B KIAA0513 KIAA0930 KIDINS220 KIF1A KIF5A KIFC3 KLC1 KLF2 KLF6 KLHDC8B KLHL28
KLHL29 KLHL34 KLK1 KRT15 KRT32 L1CAM LAMP2 LAPTM4A LDHAL6A LIN7A LINS1 LMBRD1 LMF1 LMO4 LMTK3 LONRF2 LPAR1 LPCAT1 LRATD2 LRBA LRFN2 LRFN4 LRIG2 LRP3 LRPPRC
LRRN2 LRSAM1 LZTR1 MACROD2 MAN1A1 MAN1A2 MAN2A2 MAP1LC3B MAP4K5 MAP7 MAPK8IP1 MAPK8IP2 MAPK8IP3 MAPRE3 MAPT MARCHF4 MARCHF5 MARS2 MAX MBTPS1 MC1R MCAT MCF2L2 MED12L METAP1
METAP2 MGAT4B MGAT4C MGAT5B MGRN1 MICALL1 MICU3 MID1IP1 MIDEAS MINAR1 MINDY3 MIURF MLLT11 MLXIP MMP2 MMP24 MNX1 MOAP1 MOK MPZ MRPL44 MRPL45 MRPS11 MRPS14 MRPS30
MRTFA MSANTD4 MSL3B MTO1 MTSS1 MTSS2 MTUS1 MXD1 MYCN MYL4 MYT1L N4BP1 NADK NALF2 NANOGP8 NAP1L2 NAPB NBAS NBDY NCAM1 NCKAP5L NCOA4 NCOA7 NDFIP1 NDRG4
NDUFA10 NDUFS1 NECAP1 NEFM NEU4 NFAM1 NFASC NFATC1 NHLRC4 NIPA1 NKRF NKX6-1 NMD3 NMNAT2 NOL4L NOMO2 NOMO3 NOVA2 NPDC1 NPR1 NPRL2 NPTN NR0B2 NR1H4 NR2F2
NRCAM NRG1 NRIP1 NRROS NRSN1 NSG2 NUMBL ODAD4 OGDHL OGT OLFM3 OPN1SW OPRD1 OPTN ORMDL1 OSBPL2 OSBPL3 OSTF1 OXR1 P2RX5 P2RY6 P3H4 P4HTM PABIR1 PACSIN2
PARP12 PARP14 PCDH1 PCDH10 PCDHA1 PCDHA10 PCDHA11 PCDHA2 PCDHA3 PCDHA9 PCDHB12 PCDHB15 PCDHB16 PCDHB2 PCDHB8 PCDHGA1 PCDHGB1 PCMT1 PCNX4 PCOLCE2 PCSK1N PCYT1A PDE1C PDE2A PDE4A
PDE4C PDGFB PDP2 PEDS1 PER2 PEX26 PGAP1 PGC PGM2L1 PHEX PHF8 PHKA2 PHKB PHYHIPL PI4K2B PI4KA PIGQ PIK3R1 PIK3R2 PIP4K2A PIP4P2 PIP5K1C PISD PKIA PKMYT1
PLA2G6 PLAT PLCL1 PLD3 PLEKHA1 PLEKHH3 PLEKHM3 PLPP7 PLPPR2 PLPPR5 PLS1 PLXDC2 PLXNA3 PLXNB3 PLXND1 PODXL2 POLDIP3 POLR3H POLRMT PPAN-P2RY11 PPARGC1B PPFIA3 PPIP5K1 PPM1H PPP1R10
PPP1R16B PPP2R2C PPP6R2 PRCD PRDX2 PREPL PRKAG2 PRKAR2B PRKCE PRNP PRPF38B PRR29 PRR5 PRR7 PRRG1 PRTFDC1 PRUNE2 PSKH1 PSMD5 PTDSS1 PTGES2 PTPRN PWWP2A PXMP4 QDPR
QSOX2 RAB14 RAB18 RAB30 RAB37 RAB39B RAB3A RAB3C RAB5B RABGAP1 RAC2 RALGDS RANBP6 RANGAP1 RAPGEF3 RAPGEF5 RASL10B RB1CC1 RBM18 RBM4 RCOR1 RDH11 REEP5 RENBP RERG
RETREG1 RETREG3 REXO1 RFK RGS3 RHBDD2 RHBDD3 RHOB RIMS2 RIN2 RIPOR1 RLIG1 RMDN3 RNASEH2A RNASEL RNF114 RNF135 RNF217 RNF44 RNF7 RORA RPS6KL1 RRAGB RRAGD RRP7A
RUNDC3A RUNDC3B RXYLT1 RYR2 S100A4 S100A6 S1PR1 SACK1G SALL2 SAMSN1 SARAF SARS1 SATB2 SC5D SCAMP5 SCG2 SCG3 SCG5 SCGB1D1 SCN3B SCO2 SCRT1 SEC22B SEC24D SEC61A1
SEC62 SELENOT SEMA3E SEPTIN14 SEPTIN2 SEPTIN3 SERINC1 SERINC3 SERPINA2 SEZ6L2 SFTPA2 SGCZ SGSM3 SH2D3C SH3BP5 SH3TC1 SHANK1 SHANK2 SHC3 SHF SHISA5 SIL1 SIRT2 SLC10A4 SLC16A7
SLC18A2 SLC18A3 SLC18B1 SLC23A1 SLC25A36 SLC25A39 SLC25A43 SLC25A46 SLC26A11 SLC2A3 SLC2A6 SLC33A1 SLC35G2 SLC37A1 SLC38A1 SLC39A7 SLC43A2 SLC48A1 SLC4A1AP SLC67A2 SLC6A15 SLC6A19 SLC6A6 SLC7A11 SLC9A7
SMCO4 SMDT1 SMIM10 SMIM18 SMIM29 SMPDL3A SMTNL2 SNAP91 SNCG SNU13 SNX12 SNX16 SOBP SOCS5 SOHLH1 SOX4 SPATA7 SPATC1 SPEG SPG7 SPOCK2 SPPL2B SPTBN2 SPTBN4 SRCIN1
SRD5A1 SREBF2 SREK1IP1 SRGAP1 SRRM3 SRRM4 SS18L1 SSR4 SSTR1 SSTR3 ST13 ST20-MTHFS ST3GAL6 ST6GAL1 ST6GALNAC6 ST8SIA4 STAT3 STC1 STK25 STMN3 STON2 STRA6 STX16 STX1A STX7
STXBP6 SUGP2 SUN2 SUPT7L SUSD6 SVIL SVOP SYBU SYN1 SYN2 SYNDIG1 SYNGR1 SYNJ1 SYNJ2 SYP SYT1 SYT12 SYT5 TAB1 TAC4 TACC2 TACSTD2 TAOK2 TAPBPL TBC1D14
TBC1D4 TBC1D8 TBCEL TCIRG1 TDRD1 TDRD15 TERF2IP TFDP2 TGFB1 THAP4 THTPA THY1 TIAM1 TIGD7 TLCD3B TLE4 TMED3 TMEM101 TMEM108 TMEM123 TMEM129 TMEM130 TMEM132E TMEM151B TMEM167B
TMEM178B TMEM184B TMEM185A TMEM200A TMEM204 TMEM245 TMEM255A TMEM259 TMEM63B TMEM63C TMOD1 TMOD2 TNFRSF1B TNIK TNKS2 TNPO2 TOB2 TOGARAM1 TOM1 TOMM34 TPD52L2 TPRG1 TPSG1 TRANK1 TRAPPC6B
TRIB2 TRIM4 TRIM55 TRIM56 TRIM61 TRIM67 TRIM9 TRNT1 TRPA1 TRPM8 TRUB1 TSC22D4 TSHZ2 TSLIG3A TSPAN3 TSPAN7 TSPAN8 TSPYL2 TTC3 TTC8 TTLL11 TUSC3 TXNDC16 TXNRD2 TXNRD3
TYW1B UAP1L1 UBC UBE2Q2 UBFD1 UBXN10 UGT2B17 ULBP1 ULBP2 ULK1 UNC13A UNC5A UNC79 UNKL UPB1 UQCRB UQCRC2 USP15 USP30 UVRAG VAT1 VCPIP1 VEGFC VEZT VLDLR
VPS26B VPS37A VWA2 WDR20 WDR47 WIZ WNT5B XKR7 XPNPEP3 YIF1A YIPF2 YIPF4 YPEL5 YTHDF1 YTHDF3 ZBTB33 ZC2HC1A ZC3H7B ZDHHC8 ZDHHC9 ZEB1 ZFAND3 ZFAND5 ZFPM2 ZFR
ZHX3 ZMYM2 ZMYM5 ZNF135 ZNF174 ZNF208 ZNF229 ZNF253 ZNF274 ZNF44 ZNF440 ZNF454 ZNF512B ZNF540 ZNF544 ZNF555 ZNF556 ZNF560 ZNF605 ZNF626 ZNF676 ZNF677 ZNF716 ZNF727 ZNF728
ZNF729 ZNF75A ZNF770 ZNF793 ZNF883 ZSWIM3 ZXDB

Down-regulated or lower (1001):
ISL2 DDAH2 RTKN2 MYO1E RSAD1 PPM1F MGP PTPMT1 DENND2B CNTROB TRMT112 PPP2R1B SMG6 ITPRIPL1 RASA4B WDR1 EIF3I FZD2 PARD6G SEPTIN10 MYORG GLYAT ABCD3 CTDSPL2 CDK14
TGFBR1 NEK4 YKT6 C1orf198 NDE1 MAGEA2 GCNT2 METTL16 PRKAR1B KLHL27 UBE2E3 PTPRE TELO2 GPR176 HAUS4 XPO1 LLGL1 ABCB4 DRGX SOX12 YAP1 CNRIP1 RHBDF2 KCNK4 EHHADH
FBLN2 NFE2L3 MARCKSL1 AIF1L ITPRIP DCLRE1A HIVEP2 PMEPA1 SLC16A2 ATL3 POGLUT3 LDHA MIMS2 SERPINH1 CTR9 QTMAN ERAL1 MOCOS HIP1 CIAO1 SIRT3 CAMK1 POLR2D RAD50 CNN2
C1orf115 LRWD1 RBBP4 ATP6V1E2 TMEM179 GALE SRR RPS6KA1 PATJ PPP1R8 HNRNPUL2 FOXN4 NUDT1 DENND10 MAP4K2 NIFK TNS2 MEF2C STOX1 DOP1B TCF7 LMO1 CPED1 SNX21 SHMT1
FREM1 CARHSP1 GRIN2D SRC ST3GAL3 SNAPIN STXBP5L PLEKHG4B WRAP73 DOCK10 FOXR2 HMBS SLC25A24 LNX1 NOL6 SLC2A13 EMP2 SS18 TMEM258 ARHGAP1 CRK B4GALT1 MYLK ARPIN-AP3S2 RBFA
TRMT2B MIER1 NSFL1C ERCC3 CSRP1 B3GLCT SLC8B1 BCL7C LRRC42 PHF10 SIPA1 FBLN7 OTX1 ANXA4 SCO1 AMZ2 SDC1 TWIST1 ARMC10 MAP7D2 MEX3C IGF2BP2 SEPTIN7 KCNK1 ADAMTS4
GPS1 TENT5A NCK2 PRPF19 FAM168B NOM1 ADA LIMS1 TOPORS WWC3 MTX2 SMYD5 IL17RD POU3F3 RALGPS2 FNBP1L CACNG7 PLAUR SYK RER1 SYT4 SLC25A40 SOX13 SPCS1 COX8A
SIGIRR CYS1 DOCK6 GAL3ST3 DHRS13 CACNB4 CLMP SANBR PRAME TIMELESS CWC22 SYDE1 EDARADD TERT C2CD2 HAUS6 DIAPH2 HNRNPR ARHGAP32 DNMT3B DCAF7 DHX32 CBX1 LHX8 TASOR
SFR1 NFYC DNAJC10 CHRDL1 FN3KRP STX8 EHBP1L1 STON1 LLGL2 LZTS1 LDAF1 NASP PCDHB3 APPL1 BOLA2-SMG1P6 NAT10 HERC6 RCAN3 CEP131 PHRF1 FAM161A CYB5R5 GPS2 HIRIP3 ELAPOR2
HOXD11 RNF19B DUSP22 EIF4A1 COL6A2 RBM15B FOXP4 HP1BP3 GRAMD1C CHML TMEM98 IPO7 FBN1 CORO6 TCF7L2 HMGN2 THOC1 GNL2 AKTIP PDE3A SNRNP200 KITLG ING3 ABHD11 EFS
MDK CMBL DAG1 FAF1 ERLN MYO10 OPN3 GBP4 ADAM19 ZNF853 MYC NNAT TUT4 MFN2 NR3C1 GIT1 C8orf88 MTARC1 PPP4R1 GNE FLOT2 DDOST H6PD SLC35B4 TSEN34
PSMB4 TSTD1 APPL2 SRSF4 XKRX COBLL1 SULT1C4 LGALS8 PHC2 PXMP2 FRMD8 ZNF365 RAX UACA KCMF1 MAP3K8 KISS1R PIAS3 TXNDC12 MATN3 PRPF40B CDK5RAP2 IL17RC SHTN1 MBOAT1
MTX3 ECEL1 RPSA2 GSDME SMCHD1 ELOVL2 KCTD1 TUT1 COA1 USP48 ERI1 NPFFR2 PRRX2 USP1 PLD2 ATG10 FANCG GPLD1 RBM8A GPR157 RBM6 ALK PLGRKT HAUS1 FANCD2
CELSR1 ERN1 TMEM200C CTNNA1 VOPP1 RGL3 IFT22 XAGE1A PODXL UGGT1 FTSJ3 TSR1 HAND2 MYO1D SPATA13 SHPK SH3PXD2B NEDD1 ALDH5A1 LRRN1 ANKRD18B VPS37C POLR1A GULP1 SNX25
PLCXD1 PFKP CPSF4 MAD2L2 DPY19L1 ABRACL RPRM CABYR SMARCD3 EMB CORIN LEF1 GALNT10 TMEM200B MRM2 GNG8 C1QTNF1 MAP3K20 PTPN2 MAP2K6 ANKRD45 TNNT1 ZNF362 PRPF38A LLPH
TCEAL5 MICALL2 NRDC GPR75 VANGL1 UBA6 AK4 SMC6 HOMER3 ZIC4 ARHGAP29 MALT1 SOWAHC PLIN2 TPGS2 TLX3 CYP2J2 DENND6A ADAMTS20 ALDH1A3 YIPF1 BTBD3 DTD1 WDR82 KLHL2
PRKD2 PXDN NLGN1 BTN3A2 DKK2 DAXX SIN3A ANKLE1 RIMKLB NBPF1 ATP2B4 NXN RBPMS USP22 FOXI3 ADNP2 GAMT TBC1D1 OXSR1 C11orf58 PAQR7 GOLIM4 PDE7B PIDD1 SLC27A6
GLTP RBBP8 STRN ELMOD1 DGKE NKD1 MAPK7 PDLIM3 SPATA6 MOB3B UBE2D4 CBLN2 GOLGA8H PRPF8 MAP3K11 CBX2 USP18 HOXD10 RNF138 STPG1 USP47 SAP130 UNC13D CASP6 MMP12
GPD2 LYPD6 NBPF10 BACH2 HINT2 SENP1 C1GALT1 HOXD13 NEURL1B TGIF2LX SAXO6 ZNF845 RAB3IP SMOX NLGN2 ZNF813 MTNR1A CCHCR1 SLC22A15 TMPRSS4 GPC4 DKKL1 RAB11FIP1 OVCA2 SEC16B
CCDC181 LDLRAP1 ABI2 GJA1 ZBED1 STRADB TUBGCP3 AJUBA TEDC2 ADCY1 STAMBP SFT2D2 ZPR1 EEPD1 STK26 QSER1 EBNA1BP2 ZNF28 HMG20B SLC1A1 BEND7 POLR1B RNASEH2B CPXM1 ADPRS
IFT74 PSIP1 ZSWIM5 PTP4A2 DYNC1I2 PLCB3 ZNF595 GALNT12 SOX11 LSM2 DPY19L4 TES ASAH2B CIB2 RRM2B FAM221A MPDU1 SLC39A4 PDE10A PIK3C3 STMN1 PBRM1 CDO1 CLDN23 SNX10
S100A10 SF3A1 LZIC PELP1 TNNI3 WNT5A NAXE TSPAN12 PACSIN3 DARS1 R3HDM1 GLDC ATP2A3 ZCCHC8 NR1H2 CROCC CPE CHDH TMEM229A PCYOX1 PM20D1 BACC1 ASAP2 CAPRIN1 GPR161
CKAP5 MXRA8 CYP4V2 PLEKHG4 MAGI1 ZDHHC13 CDC42BPG PPP1R16A DCAF1 BMAL1 PDE5A TMEM254 AGPAT2 TEAD4 LRRC47 NSD2 SF3B2 RFTN1 EPHB4 RNF20 CREM CRTAP MAGEA6 REPS1 MFAP2
ARHGEF1 CRHR1 DENND11 CA8 CEP85 ITGA4 AKAP17A GMCL1 AMT MSH6 GAL3ST4 FKBP9 UGT8 ERI3 SV2C ZNF185 MARK1 ST6GAL2 PLAA DTNA PRKAA2 NMRAL1 PAPSS2 CYBC1 SIX6
ADGRA2 WASF2 JAG1 DHPS MYO5C MTA2 DERL2 MPG FRMD6 DEK SH3D19 CASP8AP2 UTP14A PKP4 GLMN PGM1 PHLDB2 ALPK1 BMP8B CANT1 ANTXR1 PNRC2 NEK6 RTN1 AIG1
C3orf18 PER3 GATM DVL2 TESK1 HNRNPH1 AK7 CDCA7L GCA TXNDC17 PPP1R13L VEGFB SMAD4 RASSF8 COL3A1 TTC31 ECI2 EFNA2 AXIN2 CSAG3 RORB PDIA4 RPRD1A AMOTL2 PHACTR2
NT5DC3 PIGO STK24 THEMIS2 PLPP2 ACSF2 ELP5 RHOBTB1 MAP3K21 ZDHHC15 CSRP2 PHLPP1 CRLF3 SYCP2 TNFRSF10B NUP160 TSPAN5 ARMCX2 RLN1 MDFI B3GNT5 POMGNT1 UNC119 TRIM68 PPIC
RIC8A PDE4B MRAS PFKL HLA-E COL4A1 SERBP1 DCHS1 SEMA4C CNTRL UGDH RASA4 PTPRF DUSP16 MAP3K4 IFITM2 ODF2 CDCA5 IARS2 SSX2IP MBD1 SMC1A GNL1 TRIM28 NPC2
ZMYM4 PHLDA3 PRELID2 MAGEA2B KDM3B LAMA1 RAB13 IRAK4 CRYM ALDH3A2 ZNF385D GPR153 NQO1 ALX1 NUP62CL ERFE ARHGAP42 GNG4 CTNNBIP1 C8orf82 HPCAL4 CSAG2 CLSTN1 IGSF8 MRPL49
COL4A2 HAT1 NT5DC1 SIPA1L2 PARP8 CABCOCO1 TNPO3 OLFML3 PPIE GNG12 IFT25 SMARCA2 ALMS1 CBLN4 SMURF1 PCDH18 MOGAT1 FAM149A LEPROT ZYG11A RAPGEF4 SEMA3C MYH10 DOK1 TRIL
DENND5A GALNT18 NFYA JAK1 KIF13A INTS1 GAS2L1 ZIC1 TSPAN14 PTPN3 MOB1A UBQLN4 POGK HOMER2 CHRNB1 RASAL2 SSRP1 GEMIN4 RLF FBXO5 SLC38A10 SLC46A1 TSPAN33 PKP2 VPS16
NXT2 CRACDL PTPN14 NEO1 NOTCH4 NFATC3 PALLD PLOD1 PRKCQ ARL5A SNTA1 SLC44A2 DDX59 B4GALNT3 FTH1 ERICH2 GRIA3 DNAJC15 ISOC1 NRN1 TOP3A MEGF6 MAGEC1 SLC2A4RG PARP4
SP3 MAP4K4 TP53BP2 B4GALT2 TP53RK TSPAN11 TNFSF12 CCDC34 BLMH NPTX2 ANGPTL1 RASA2 PRPSAP1 FGFRL1 VAT1L PRKRA TIMP3 ZNF611 MEA1 DGKZ EPHX1 PGGHG DNAJC9 PIWIL1 PRXL2B
TJP1 CACHD1 TXLNA H2AZ2 SESTD1 HYI COPG2 TMEM50A COL16A1 SPECC1 OLFM2 KIF15 ASXL3 RGPD2 NR2F1 GNAI2 ZNF260 SERPING1 SMYD4 CNNM4 CCDC107 GOLGA8T UBE3B INPP5F STX3
FANCL CCDC152 PPIH MYO6 NFIB NF1 SLC35F3 MAGEA10 NUCKS1 ARL6IP6 ZDHHC23 RAI14 PALM3 RPS27L YES1 HEMK2 DCP1A DMRTA2 NTAQ1 ATP8B3 MFAP4 TSLP NSUN5 MAGEA3 NUDT3
ZNF214 HOMER1 GSC RECQL4 NELL2 KIAA1549L MAGEA12 LRRK1 TAF1A RUMY3 UTP11 NBPF3 NDC1 MTMR4 CEP290 KANK2 ULK2 FRRS1L CDKN2C WWP2 NCAPH SLC8A3 PEA15 TEAD2 SNX33
TNFAIP8 NEK7 MITD1 CSAG1 PRDM5 PCNX3 CEP250 MAP3K6 EDA2R NOTCH3 STIL CD99 ADGRV1 PIGN TDRD7 HEATR1 KCNH1 YBX2 PTGS2 SAMD9 MICOS10-NBL1 CEP70 ELAC2 PKN2 IL20RA
MTARC2 ITPR3 DRG2 AMOT NECTIN3 DNTTIP2 SELENOM RAB42 MYO16 RORA CPSF7 KCNQ1 POM121C GM2A ZNF22 ZNF888 NIPAL4 GAREM1 SF3B4 ZBTB41 MND1 COL8A2 MRTO4 TRPS1 POLR2G
NOTCH2 TFPI2 C5 KANSL1 SLC1A4 SORBS3 SMC3 SH3BGRL3 MRPS26 HSPG2 ACCS BAIAP2L1 GALNT15 GANAB GLUL GAS1 BCL2L12 BTN3A1 TAF6 ETNK2 F2R TLN1 ELF2 PGAP1 EFNA4
PEMT CTSH SOAT1 GPR37 ADGRL2 SIRPA TTF1 SF3A3 TP73 ZNF334 ZNF761 CACNG8 WDFY2 NRK FAM20B MSH5 CSNK2A2 HSPB1 HERC5 CLYBL HSPA12A DDB2 MMS22L CNKSR3 GLIS3
EIF4EBP2

Study: GSE216273, GSE216292
